CRCGN016_MCF10A.WT.HP_24H:F07
Homo sapiens, Harmonizome dataset Carcinogenome Chemical Perturbation Carcinogenicity Signatures

nitrosoethylmethylamine 99.45 um perturbation at 24 h in MCF10A.WT.HP (Carcinogenome)

Set type: small molecule perturbation
Association: gene-small molecule perturbation associations by differential expression of gene following small molecule perturbation
Measurement: gene expression by L1000 assay

Increased expression (13):
- SPAG4 (sperm associated antigen 4)
- ACAA1 (acetyl-CoA acyltransferase 1)
- AGR2 (anterior gradient 2, protein disulphide isomerase family member)
- TGFBR2 (transforming growth factor beta receptor 2)
- SLC1A4 (solute carrier family 1 member 4)
- CXCR4 (C-X-C motif chemokine receptor 4)
- PLTP (phospholipid transfer protein)
- SLC25A14 (solute carrier family 25 member 14)
- RNF111 (ring finger protein 111)
- TRIM24 (tripartite motif containing 24)
- NUP205 (nucleoporin 205)
- VWF (von Willebrand factor)
- EIF4ENIF1 (eukaryotic translation initiation factor 4E nuclear import factor 1)

Decreased expression (13):
KRT14, HMG20B, PUF60, CD44, SLC7A5, TRAPPC3, CLASRP, PDCD6, MT1X, SCRIB, CBR3, POLG2, CCT5
